# BRD-K19724398_-666_HA1E_6.0_h_10.0_um

Organism: Homo sapiens
Source: Harmonizome dataset LINCS L1000 CMAP Signatures of Differentially Expressed Genes for Small Molecules
Set type: small molecule perturbation
Association: gene-small molecule associations by differential expression of gene following small molecule perturbation
Measurement: gene expression by L1000 assay

Increased expression (130):
- 1060P11.3
- A2M (alpha-2-macroglobulin)
- ACTA2 (actin alpha 2, smooth muscle)
- ACTG2 (actin gamma 2, smooth muscle)
- ADGRF5 (adhesion G protein-coupled receptor F5)
- ADH1B (alcohol dehydrogenase 1B (class I), beta polypeptide)
- AHR (aryl hydrocarbon receptor)
- ALDH1A2 (aldehyde dehydrogenase 1 family member A2)
- ANKRD10 (ankyrin repeat domain 10)
- AOC3 (amine oxidase copper containing 3)
- APLP2 (amyloid beta precursor like protein 2)
- APOC1 (apolipoprotein C1)
- APPBP2 (amyloid beta precursor protein binding protein 2)
- ASPN (asporin)
- BAMBI (BMP and activin membrane bound inhibitor)
- CA2 (carbonic anhydrase 2)
- CALCRL (calcitonin receptor like receptor)
- CALR (calreticulin)
- CCNG2 (cyclin G2)
- CD36 (CD36 molecule (CD36 blood group))
- CD74 (CD74 molecule)
- CDH1 (cadherin 1)
- CDK5R1 (cyclin dependent kinase 5 regulatory subunit 1)
- CDKN1A (cyclin dependent kinase inhibitor 1A)
- CEP15 (centrosomal protein 15)
- CHAC1 (ChaC glutathione specific gamma-glutamylcyclotransferase 1)
- CHI3L1 (chitinase 3 like 1)
- CHIC2 (cysteine rich hydrophobic domain 2)
- CITED2 (Cbp/p300 interacting transactivator with ED-rich tail 2)
- CLEC11A (C-type lectin domain containing 11A)
- COL11A1 (collagen type XI alpha 1 chain)
- COL1A1 (collagen type I alpha 1 chain)
- COL3A1 (collagen type III alpha 1 chain)
- COL6A3 (collagen type VI alpha 3 chain)
- CPM (carboxypeptidase M)
- CSNK1A1 (casein kinase 1 alpha 1)
- CSNK2A2 (casein kinase 2 alpha 2)
- CXCL13 (C-X-C motif chemokine ligand 13)
- CXCL9 (C-X-C motif chemokine ligand 9)
- DCHS1 (dachsous cadherin-related 1)
- DCN (decorin)
- DENND1B (DENN domain containing 1B)
- DUSP6 (dual specificity phosphatase 6)
- EEF1A2 (eukaryotic translation elongation factor 1 alpha 2)
- EFHD1 (EF-hand domain family member D1)
- EGLN3 (egl-9 family hypoxia inducible factor 3)
- EGR1 (early growth response 1)
- EZH2 (enhancer of zeste 2 polycomb repressive complex 2 subunit)
- FASTKD5 (FASTK mitochondrial RNA regulator 5)
- FHL1 (four and a half LIM domains 1)
- FILIP1L (filamin A interacting protein 1 like)
- FLRT3 (fibronectin leucine rich transmembrane protein 3)
- FLT1 (fms related receptor tyrosine kinase 1)
- FNBP1L (formin binding protein 1 like)
- FRY (FRY microtubule binding protein)
- GDF15 (growth differentiation factor 15)
- GNAS (GNAS complex locus)
- GSN (gelsolin)
- HECA (HECA ribonucleoprotein granule regulator)
- HES1 (hes family bHLH transcription factor 1)
- HGF (hepatocyte growth factor)
- HOMER1 (homer scaffold protein 1)
- HSD17B6 (hydroxysteroid 17-beta dehydrogenase 6)
- HSPA1A (heat shock protein family A (Hsp70) member 1A)
- INHBB (inhibin subunit beta B)
- INSIG1 (insulin induced gene 1)
- JAG1 (jagged canonical Notch ligand 1)
- KDM3A (lysine demethylase 3A)
- KLF11 (KLF transcription factor 11)
- LAMP3 (lysosome associated membrane protein 3)
- LGALS3 (galectin 3)
- MKNK2 (MAPK interacting serine/threonine kinase 2)
- MMP11 (matrix metallopeptidase 11)
- MMP12 (matrix metallopeptidase 12)
- MMP9 (matrix metallopeptidase 9)
- MT1E (metallothionein 1E)
- MTUS1 (microtubule associated scaffold protein 1)
- NDRG1 (N-myc downstream regulated 1)
- NFIL3 (nuclear factor, interleukin 3 regulated)
- NID1 (nidogen 1)
- NT5E (5'-nucleotidase ecto)
- OSR2 (odd-skipped related transciption factor 2)
- P4HA1 (prolyl 4-hydroxylase subunit alpha 1)
- PBX1 (PBX homeobox 1)
- PDGFRA (platelet derived growth factor receptor alpha)
- PDLIM3 (PDZ and LIM domain 3)
- PELI1 (pellino E3 ubiquitin protein ligase 1)
- PLN (phospholamban)
- PLVAP (plasmalemma vesicle associated protein)
- POSTN (periostin)
- PPM1D (protein phosphatase, Mg2+/Mn2+ dependent 1D)
- PPP1R3C (protein phosphatase 1 regulatory subunit 3C)
- PRNP (prion protein (Kanno blood group))
- PTPRE (protein tyrosine phosphatase receptor type E)
- RB1CC1 (RB1 inducible coiled-coil 1)
- REV3L (REV3 like, DNA directed polymerase zeta catalytic subunit)
- RGS16 (regulator of G protein signaling 16)
- RMND5A (required for meiotic nuclear division 5 homolog A)
- ROBO1 (roundabout guidance receptor 1)
- RPS6KA1 (ribosomal protein S6 kinase A1)
- RRAGD (Ras related GTP binding D)
- SCD (stearoyl-CoA desaturase)
- SCGB1D2 (secretoglobin family 1D member 2)
- SCGB2A2 (secretoglobin family 2A member 2)
- SCN3A (sodium voltage-gated channel alpha subunit 3)
- SCNN1A (sodium channel epithelial 1 subunit alpha)
- SERPINF1 (serpin family F member 1)
- SERPING1 (serpin family G member 1)
- SGK1 (serum/glucocorticoid regulated kinase 1)
- SLC24A3 (solute carrier family 24 member 3)
- SLC38A2 (solute carrier family 38 member 2)
- SLC5A3 (solute carrier family 5 member 3)
- SORBS1 (sorbin and SH3 domain containing 1)
- SOX4 (SRY-box transcription factor 4)
- SPARCL1 (SPARC like 1)
- SPINT2 (serine peptidase inhibitor, Kunitz type 2)
- SPRY1 (sprouty RTK signaling antagonist 1)
- SST (somatostatin)
- TAP1 (transporter 1, ATP binding cassette subfamily B member)
- TBPL1 (TATA-box binding protein like 1)
- TFRC (transferrin receptor)
- THBS2 (thrombospondin 2)
- TIMP3 (TIMP metallopeptidase inhibitor 3)
- TKTL1 (transketolase like 1)
- TM6SF1 (transmembrane 6 superfamily member 1)
- TNNT1 (troponin T1, slow skeletal type)
- TOX3 (TOX high mobility group box family member 3)
- TRIB2 (tribbles pseudokinase 2)
- WASF1 (WASP family member 1)
- YES1 (YES proto-oncogene 1, Src family tyrosine kinase)

Decreased expression (89):
ABL1, AHNAK, AKR1B1, ANXA6, AUTS2, BEX3, CCN3, CCNA2, CCND1, CXCL1, CXCL8, DHRS7, DICER1, DKK1, DLGAP5, DNMBP, DNPH1, EGFR, FAM30A, FKBP11, FOSL1, FOXC1, FTH1, FUS, GABPB1,
GLIPR1, HMOX1, HNRNPD, HOXA10, HOXA5, HSPA8, IER3, IGHM, IRAK1, JMJD6, KAZN, KIF20A, KIF2C, KLC1, KRT10, LOX, LRBA, LSM6, MAPK1IP1L, MARCKS, MLLT11, MOK, MRPL12, MSL1, MYC,
NEAT1, NFKBIA, NME4, NRG1, NRIP1, NUCKS1, PAPOLA, PAX8, PDLIM2, PFKL, PLAUR, PRC1, PRKACB, PTX3, QDPR, QPRT, RASA1, RBM34, RFC2, RPL10, RPS4Y1, S100A2, SCAND1, SERPINB2, SGSH,
SLC4A4, SMAD3, SORD, SPRR1A, SPRR3, SRSF5, TCN1, TIMM9, TM4SF1, TNFAIP2, TNPO1, TRAF5, TRIP6, U2AF1
